Organism: Homo sapiens
Source: Enrichr library LINCS L1000 Chem Pert
Set type: genes differentially expressed after treatment with a drug or compound
Resource: https://clue.io/

Up-regulated or higher (9):
ASNS, CD24, DDX10, GADD45B, IGFBP2, PHGDH, PTGDS, TOR1A, TSC22D3

Down-regulated or lower (3):
MAN1A1, TFPI, TIPARP

Set: LJP009 A549 24H-HY-11007-10
